Set: Perindopril (erbumine)_CHP-212
Species: Homo sapiens
Database: Harmonizome dataset Tahoe Therapeutics Tahoe 100M Perturbation Atlas
Description: Perindopril (erbumine) perturbation in CHP-212 cell line (Tahoe Therapeutics)
Set type: drug perturbation
Association: gene-drug perturbation associations by differential expression of gene following drug perturbation
Measurement: gene expression by RNA-seq

Increased expression (100):
NCAM2 BPTF FMN1 ITPRID2 NALF1 LINGO2 DST HSP90AB1 GPC5 VMP1 MYO6 PPFIBP1 MDM2 LRBA ADGRB3 PTEN PABPC1 FN1 APLP2 UNC5C PCBP2 PLAT KLHL13 PTPRM CEMIP
CTBP2 KCNIP4 IGF2BP2 RC3H1 KDM2A USP34 ITGA2 EXT1 DPH6 PDE3A MED13L PTPRG BRWD1 NRIP1 CLTC CARD16 STC1 ANKRD17 POTEF TAS2R14 ARID5B AHR GRIK5 BBX PRRX1
PTPN13 SMAD3 VCL FMNL2 TBC1D5 CACNB2 PDE4D LIMCH1 MCL1 UACA UTY RBMS3 LRFN5 AEBP2 LGR5 GLS2 MAP3K1 ADAMTS1 ACTN1 TMTC2 IL6ST HERC4 MAP3K5 SIK3 IMMP2L
HDAC4 ARB2A N4BP2L2 CTNNB1 ADAM17 PITPNB ZYX CDC42BPA GLI3 PRKCA WDR43 PACS1 FGF14 SOS1 HIVEP2 PSD3 TNKS ZFAND3 PTPRK CAMSAP2 GPRC5A EXOC4 EIF4G2 PRKG1 ARHGAP9

Decreased expression (100):
IGF2, NRG1, MEF2A, RBPJ, FAM13A, HELZ, RPS6, HSP90B1, GAPDH, ARID4B, WDR45B, HSP90AA1, UBR5, RPLP1, HILPDA, TRIB2, PTMA, ASH1L, FNBP1, HSPD1, MARCKS, LRRFIP1, RPL38, RPL34, RPL23,
NME2, LMNA, NIPBL, AKAP12, KDM3A, HIP1, LOC112694756, GNAS, KPNB1, ACTG1, CRABP2, PDCD6IP, SOX9, ATP2B4, BCAS3, RPS2, LPIN1, AHNAK, NPEPPS, FHIP1A, WSB1, B3GALT1, RPL36, NUCKS1, CENPF,
TEAD1, RPL19, S100A6, HMGB2, SDK1, KMT2E, COL1A1, CADM1, CCDC47, ST13, PNRC1, TANC2, RPL35A, TOP2A, RAB7A, EIF4A1, REV3L, ARIH1, IER3, HSPA5, RBM25, THSD4, EIF1, SP100, RPL27,
TIMP3, MYO9B, LMAN1, C1orf21, DDIT4, CBFA2T2, RPS27, CALD1, EVL, RNMT, HNRNPA2B1, FBXL20, MRTFA, MXI1, POLR2A, FLNB, CFDP1, RFX7, QKI, TNRC6B, ATXN2L, DIAPH1, RPS24, LSM14A, NES
